Organism: Homo sapiens
Source: Harmonizome dataset CMAP Signatures of Differentially Expressed Genes for Small Molecules
Set type: small molecule perturbation
Association: gene-small molecule associations by differential expression of gene following small molecule perturbation
Measurement: gene expression by microarray

Increased expression (97):
ASPSCR1, PFKFB2, NME5, HNRNPU, BAHCC1, E2F3, ERAP2, TMEM131L, ANKZF1, DRC4, TRADD, C2orf68, RAD50, KLF7, GPR137, APH1B, ARPIN, CCNJ, CYP3A4, KANK2, ARAP2, TTC38, SLC48A1, PHLDB1, GRAMD4,
DMTN, INPP5B, GNL1, DENND2A, YIPF2, ARHGEF1, DHRS9, PCDHGB5, LIN7B, MAPT, MAOA, N4BP1, BIN1, LRRC61, GABBR2, CIB2, KRIT1, MRPS14, RUNX3, PAX9, CASP2, COL13A1, C1orf105, SMARCD1, MFSD6,
DDN, H2AX, CLBA1, DIAPH1, SMG5, MPP3, RAB2A, CEP295, KIRREL1, LRP5L, LRRFIP1, RNF216, GGA2, STAG3L4, KIF5C, NOLC1, TRMO, PDK3, MEAK7, MTAP, LIMK2, ALAD, ARG2, INPP5K, ZNF839,
MVK, BRD4, DDX6, GTF2A1, VAMP2, TNFRSF25, ORAI2, STAG3, CFLAR, HLX, TM2D1, ENTPD7, ASF1A, FBXW7, MFN2, GATA2, RAB31, PPCDC, CTSK, TRIM21, SEMA3F, XRCC3

Decreased expression (100):
JADE1, SRGAP2, UBXN2B, TGS1, MCTP1, RBM38, XPNPEP3, LRRC37A3, MTG1, DOLPP1, BANK1, IL7R, RABGGTA, NCAPH, GCA, GALE, IFT54, PLD3, MTNAP1, BAHD1, PIP5K1A, BBS10, HS1BP3, MANEA, WLS,
CTNNBIP1, ROBO3, SOX12, SLC37A1, CEMIP2, FGF2, TNKS2, POLH, IMPDH1, IFT81, USP6NL, STK25, SETD6, NALF1, MED24, ALKBH1, ADGRF1, OR7E156P, CHML, RPL13P5, ODF2, ZNF282, RPP25, SPSB1, SLC25A28,
SMG1, MINDY3, HDAC5, RAD9A, EVPL, STRN4, APLP1, SKA1, PTGFR, PTPN14, CUL9, SUGCT, ZFP36, USP8, QTRT1, CLCN2, FAM86C1P, RAB3A, C1R, SCML2, CDC45, TM7SF2, KIAA0894, RRP9, CHST12,
PBLD, SETD1B, CCNA1, KCTD15, METRN, KIF18A, CAPN5, MCMBP, NECAB3, NPY1R, CFAP44, UBL4A, L2HGDH, TROAP, PLEKHO2, DIP2A, MNX1, MXD3, IL4R, BAK1, DDX54, MUL1, OPA3, ZNF180, HIRA

Gene list: monocrotaline-7127
